Organism: Homo sapiens
Source: Harmonizome dataset CM4AI KOLF21J CRISPRi Gene Perturbation Atlas
Set type: gene perturbation
Association: gene-gene perturbation associations by differential expression of gene A following perturbation of gene B
Measurement: gene expression by RNA-seq

Increased expression (242):
CTSS, PCDHB10, WFDC8, C1orf87, IGFL3, ASCL5, LPAR5, PRDM6, CXCL14, ADTRP, RAD51AP2, TRAF3IP3, MYO16, LCP2, PCDHB6, BTNL2, CYP4Z1, OR52P1, UPK1B, RSPH1, MRLN, CNGB1, NLRC3, FGF8, ZIC1,
DNAI1, NPAP1, LRRD1, PRELP, SCGN, NR1H4, CTRC, CARD16, FGD2, NANOS2, CARD18, CHRND, HES3, SSTR1, KLRK1, OR1L8, TNS4, KHDC3L, CD68, ACVRL1, PNOC, NPIPA8, C1GALT1C1L, BHLHE40, SLC39A4,
HCRTR2, UPB1, OR10A6, CCL5, PTH2, HSD3B2, ASB10, ADH1A, ADH1B, TNFSF18, SIRPB2, LOC122526780, RSPH4A, TMPRSS6, TMPRSS4, DOK2, MYL10, LY6H, ARMCX5-GPRASP2, GATA3, CSP2, FMO2, ADGRG7, GPX6, MINDY4B,
CFAP276, H2BW2, GARIN1A, TAFA3, SPACA9, ALPG, GNGT2, PROP1, NDP, MROH5, MAGEB1, ARL5C, CAPN14, COX7A1, SAPCD1, SYCP2, MS4A6E, IL4I1, COL20A1, CHRD, PTP4A1, DNASE2B, RNF183, ZG16B, VCX3A,
GLIPR1L2, GSC, BARHL1, CFAP45, AWAT1, OVOL3, PDE6C, SCN3A, CNTF, LCNL1, HCRT, UBQLNL, OR52N2, CXCR4, ERMAP, CDH10, HAMP, CLIC3, LIMS3, PRR15L, TMIGD2, PHOX2A, FCN3, KLHL1, APOD,
FNDC9, APOC4, FIBIN, FAM209A, NT5C1A, UBXN10, PSG8, DCT, PFN4, SERPINB8, SERPINB3, OR13G1, PRR35, LRTM3, SLC17A3, ADRA2A, FOXE3, VWA7, AGXT, CHI3L1, DHH, ADCY4, SLC25A31, CYP4A22, NWD2,
OR51I2, AREG, AMN, ART1, OR4M2, PSD2, RNASE6, CYP4B1, GAD1, GCSAML, RP1, GALR2, GALR3, NMUR1, ZNF534, RNF222, ABCA4, BEAN1, R3HDML, TAS2R42, TPH1, GLIPR1L1, GPR20, EPHX4, SYNGAP1,
IGSF22, WNK4, TNFRSF1B, N4BP2L2, ALDH4A1, TMEM63B, TCIRG1, RTCA, SCAND1, NAF1, WHRN, HEPH, SLAIN2, PSMB10, AGO1, TNFRSF13C, PPFIA3, RNF38, CHST8, ZDHHC15, ANXA11, CDK13, SLC25A36, GPRASP3, ACADL,
TGIF2, RFX8, GAS2L1, SGTA, ASH1L, CLTRN, S100Z, AMER2, RPS21-DT, SCN7A, C19orf38, LTBP2, CCNB3, HPGD, ATF7, DVL3, DIS3L2, HNRNPUL1, MEMO1, TUSC2, SFXN2, CACNG2, MC1R, KIF13B, CCDC107,
H2AC12, SLC5A12, FREM2, SEMA4C, MAP2K3, AGMO, SLC35F4, KIFAP3, IRAK1BP1, DCDC2, C6orf132, PREB, DNAJC27, SPIN2A, CNOT8, CIBAR1, POU5F1B

Decreased expression (131):
SPAG4 C16orf86 PTX3 SLC46A2 C5orf58 RASGEF1C SIM2 SCRT2 GFI1B TCF24 AGBL4 CACNA1I NLRP10 OC90 PTK6 RPL34 LYNX1 PLA2G10 GLB1L CD300A C17orf78 CDHR2 HAL TRPC7 BGN
MGAM DRP2 NOTCH4 NTMT2 SLA XKRX SPATA22 HJV GABRD CDKL4 ALDOB H2BC12 RTN4IP1 H4C4 ID4 RPLP2 SPATA33 IL20RB BTBD9 DCAF12L1 NAA80 HIF1A HIGD1B TEKTIP1 NEDD4
RITA1 DDX5 ABCB8 ADCYAP1R1 TUBA1B RECK BNIP2 ZBTB25 PRDM11 LAMTOR4 RPS12 ACTB MGARP ATG10 IQCC ART4 CNGB3 ACTG1 LDHA TMEM205 ITFG2 RC3H2 NAA20 GTF2IRD2 NCAPD2
RUNDC3A CCDC68 RPS8 RPL7A NBR1 CCNB2 TOB2 TOMM7 RPRM CXCL6 OXA1L NEK10 MTMR2 NDUFB4 SUSD6 PDXP RBSN MRPL14 ACP6 TOM1 TIMM10B SATL1 DYNLT2 BBLN SYMPK
DTD1 TMSB4X ZNF763 BLOC1S6 XPNPEP1 DENND1B ZFTA TIMM50 TBXAS1 IL3RA YIF1B GPT2 DLG3 ZC3H10 PPP1R1B PPIA SPDYE2 PCDH19 ZNF408 SELENON KCNV2 BPNT1 CCDC102B RPL12 UQCRH
INPP5K PPIC TGFBR2 SEC24C RPL18A MRPL12

Set: TRIM13
tripartite motif containing 13. This gene encodes a member of the tripartite motif (TRIM) family. The TRIM motif includes three zinc-binding domains, a RING, a B-box type 1 and a B-box type 2, and a coiled-coil region. This gene is located on chromosome 13 within the minimal deletion region for B-cell chronic lymphocytic leukemia. Multiple alternatively spliced transcript variants have been found for this gene. [provided by RefSeq, Jul 2008] (NCBI Entrez Gene Database, 10206)
